Organism: Homo sapiens
Source: Enrichr library RNAseq Automatic GEO Signatures Human
Set type: genes differentially expressed between conditions of a GEO RNA-seq study

Up-regulated or higher (250):
AAMP, ACSL3, ACTB, ACTR1B, ADISSP, ALDOA, ANKRD50, AP1B1, AP2S1, AP3B1, APPBP2, ARFGEF1, ARHGAP35, ARHGEF5, ARL6IP5, ARMCX3, ARMCX6, ATP6V1A, ATPSCKMT, BANF1, BCKDHA, C19orf53, CABIN1, CABLES1, CALM3,
CAMK2D, CAPNS1, CBX2, CBX4, CBX6, CCDC106, CCDC6, CCNI, CCPG1, CDC42EP4, CFL1, CHCHD2, CHD4, CHDH, CLMN, CLTC, CNNM4, COPA, COXFA4, CREB3L2, CSNK2A1, CTDSP2, CUL4B, DCAF10, DCTN2,
DCUN1D4, DGCR2, DIP2B, DPCD, DYNC1H1, DYNLL1, EIF4G1, ELOVL5, EPS8L2, ERBIN, ESYT2, FAM199X, FAM53B, FKBP1A, FKBP5, FLOT2, FRYL, GAPDH, GCN1, GFM2, GGACT, GNA12, GOLPH3, GPX4, GRAMD4,
GSTK1, GTF3C1, GUCD1, GYS1, H1-2, H1-4, H2AC11, H2AC6, H2BC12, H2BC5, H2BC8, H4C8, HADHB, HEATR5A, HERC1, HLA-DMA, HMGB1, HNRNPH2, HNRNPUL1, HS6ST1, HSPA1A, HSPA1B, IDH2, IP6K1, IPO11,
IPO4, IRF2BPL, IRX5, ISOC2, KAT5, KBTBD7, KIAA1217, KIAA1671, KIF2A, LAMTOR2, LAPTM4A, LMNA, LNPEP, LNX1, LPCAT3, LY6E, MAGEH1, MARCHF6, MARK4, MAZ, MCM6, MCRS1, MIF, MKRN1, MMUT,
MORF4L2, MRPL38, MTNAP1, MYO10, NBN, NEK6, NF1, NME1-NME2, NOSIP, NRSN1, NUDT12, NUP155, OAZ1, OR2A7, OSBPL8, OVOL1, PACSIN2, PAGR1, PBX1, PCCB, PEBP1, PHC1P1, PI4KA, PIERCE2, PJA2,
PLLP, PMF1, PMVK, POLR2B, PPEF2, PPIL2, PPP2R1A, PPP3CA, PPP5C, PRKACA, PSAP, PSMF1, PTBP1, PTPA, PTRHD1, RAB10, RAB1B, RAB2A, RAB4A, RAP1GDS1, RASA1, RASAL2, RBCK1, REST, RNF11,
RNF111, RNF141, RNF40, RP11-152F13.13, RPL15, RPS2, RPS6KC1, RTL8B, RTN4RL1, RXRA, SCAMP1, SCFD2, SEC13, SEC24A, SEMA4A, SEPHS2, SEPTIN9, SERTAD3, SF3B5, SLC30A5, SLC44A2, SMARCB1, SMARCD2, SMPD1, SMPD4,
SNRNP25, SNX3, SPAST, SRP72, SSBP4, STK11, STUB1, STX5, SUDS3, SYNGR1, TBC1D20, TCAF1, TCF12, TEN1, TENT4A, TEX2, TEX30, TIAM1, TJP2, TKT, TMC6, TMED10, TOB2, TOP2B, TRAP1,
TRAPPC13, U2AF2, UBQLN4, UBR5, UBR7, USP22, USP5, UTRN, VCPIP1, VPS16, VWA1, WSB2, XIAP, XPO6, YKT6, YME1L1, YPEL5, YTHDF3, YY1, ZFP36L1, ZFR, ZHX1, ZNF324B, ZNF467, ZNF625-ZNF20

Down-regulated or lower (250):
ZNF680P1, HNRNPA3P9, GARIN1B, IL1B, SPRR2E, SPDYE16, ROS1, SPRR2D, RP11-540B6.2, CNGB1, ITGA1, RP11-460N11.2, ATP8A2, SERPINA10, SAA4, RP11-656G20.1, NTNG1, IL23A, RAB42, IL19, ROBO4, RP11-64C12.3, LBHD1, DEFA9P, SOD2,
RP11-252A24.2, RSRP1, AGTR1, PLPP4, OLR1, CNTNAP2, CTC-295J13.3, ARHGAP11B, RASGRP1, CSF2, LUM, ZNF415P1, GSDME, DEFB4A, PTPRD, IL6, RPAP2, TNF, LSAMP, BCL2A1, GPM6B, NXNL2, CCL4, FAN1, CXCL6,
MEFV, KYNU, RPS20P20, CCL3, CXCL3, MGAT4C, CDX2, RP11-93I21.2, VNN3P, AC098826.5, FPR2, HAUS6P3, SPINK6, PTPRO, SYT14, SETP12, ZP4, AFG2B, AC087762.1, ZBED2, DCN, MCF2, GOLGA8A, GOLGA8B, TRPA1,
PGLYRP4, CSF3, HSD17B2, NANOGP2, GAPDHP49, CCBE1, MTCO1P40, MYOCD, GREM1, AL022397.1, DEFA1, PDE3A, SPINK13, IL1RN, FLT1, CCL20, IL36G, DEFB4B, SPRR2A, CCL3L3, TRPC3, KRT34, RP11-470B22.1, AC004231.7, BNIP3P4,
GALR1, OR13H1, WFDC13, TENM3, CXCL1, SRGN, IL20, VNN1, RP1-142F18.2, EDN1, SLC18A2, IGFN1, RP1-179P9.3, CROCCP3, OVOS2P, NEFL, RALGAPA1P1, CRTAC1, GIMAP5, NRXN3, ANO3, UBE2FP2, SUPT16HP1, BNC1, MCTP2,
RP11-551L14.4, MTATP6P1, CAMK4, IL24, PLAT, WHAMMP3, RPE65, TNIP3, IL1A, ACTBL2, FDCSP, EEF1A1P11, RPL9P16, KCNJ6, SCG5, FOXG1, CACNA1S, RP11-484L7.2, NOSTRIN, ERC2, COL5A3, PID1, RYR3, ZEB2, RP3-406C18.1,
EPPIN-WFDC6, PPBP, RP11-95M15.2, GOLGA7B, NLRP7, KRTAP2-3, PPP4R1L, HERC2P3, AC013444.1, IL12RB1, TNFAIP6, RP3-406C18.2, DNER, MTCO1P12, CLDN18, LPL, RP11-146B14.1, RIMKLB, GRAMD1B, CTC-527H23.1, HMGN2P46, SF3A3P2, IL13RA2, HAND1, RP11-335G20.7,
S100A7, SAMSN1, MTND1P23, CTD-2063L20.1, CENATAC, CACNA1E, WDR27, RP11-354B3.1, CDH13, SAA2, RPL29P19, RP11-467D10.2, RP11-762B21.5, GTF2IP20, P2RX7, MARCHF1, IL37, PCYT1B, SLC26A9, ODAPH, PAPPA2, ATP6V1B2, C3AR1, PXYLP1, LY6G5B,
CD69, FDPSP7, HAS2, LHCGR, SPATA8, BEST1, PHB1P16, RP11-578F21.1, APOL4, DEFA3, PNLIPRP3, UCN2, CSF2RA, FOXE1, CCL4L2, GABRA2, MYO3A, RP11-726G1.1, KCNN3, HEPHL1, RAP1BP3, GS1-54N10.1, RPS18P13, FAM149B1P1, S100A12,
ENOSF1, S100A7A, PARP15, RP11-424M22.1, RP11-59H1.1, COL7A1, ACAP1, SYN1, CXCL8, CXCL2, KCNJ15, OR5P3, CNTN3, ALX1, RHCG, OLFM4, GSAP, ADRB2, LAIR2, PAX8, COL10A1, TRAF1, PLEKHA5, RP11-392P7.1, PHB1P2

Gene list: Transciptome 18 Breast Llines GSE152102 6
Study: GSE152102
